Experiment: NRL DEFICIENCY MOUSE GSE4051 CREEDSID GENE 262 UP
Species: Mus musculus (genes given as human orthologs)
Database: ChEA3 benchmark signatures
Content: genes that go up after a single transcription factor is knocked out, knocked down or overexpressed (GEO study)

Genes (117):
ABT1 ALYREF ANKRD50 APH1B ARHGAP11A ARPC4 ATP2B4 BCL10 BORCS5 BTG2 C1QB CCDC73 CCNDBP1 CCNO CDKN2AIP CKS1B CNPY1 COMMD7 CSGALNACT1 CTSS CYP2E1 DDX24 DLX2 DUSP4 DUSP5
EDA2R EGR2 EPHA8 ESCO2 ETFB EXOSC7 FFAR4 FKBP9 FOXG1 GDPD3 GEM GNGT2 GSG1 H2AX H2BC4 HDAC6 HEATR3 HEY1 IER3 IFT46 IRX6 KAT5 KLF10 KLHL42 LGALS1
LPAR6 LRRC58 LRRTM4 LSM12 LSM2 LSM3 LSM5 LURAP1L MANF MIEF2 MIMS2 MKRN3 MNS1 MRPS18A NDUFAF1 NNAT NRSN1 NUDT2 ORMDL3 PCBD1 PFN1 PGAP2 PLAAT3 PLGRKT PRR3
PSMB2 RAB13 RABAC1 RANBP1 RBP4 RCL1 REM2 RHOB RNASE4 RNF167 RO60 RPRM RPS4XP3 RPS6KA6 RSL24D1 RTKN2 SALL1 SALL4 SAP30 SATB2 SELENOK SFT2D3 SMIM3 SOCS3 SPIN4
STARD3NL STIP1 STOML2 TAFA2 TEX26 TLE1 TM2D1 TMEM185B TMEM234 TMEM35A TRHDE TRIM13 TTC5 TXNIP UBE2D1 UQCRC1 ZFP36
